Organism: Homo sapiens
Source: Harmonizome dataset LINCS L1000 CMAP Chemical Perturbation Consensus Signatures
Set type: small molecule perturbation
Association: gene-small molecule associations by differential expression of gene following small molecule perturbation
Measurement: gene expression by L1000 assay

Increased expression (1):
CDC25B

Decreased expression (1):
ICAM1

Set: SA-427137
